# Overexpression Proliferation Drivers Mammary GSE109326 2

Organism: Homo sapiens
Source: Enrichr library RNAseq Automatic GEO Signatures Human
Set type: genes differentially expressed between conditions of a GEO RNA-seq study

Up-regulated or higher (250):
TP53, GALNT18, MYO5B, ITGB6, PRKCZ, GJB5, HK2, RAPGEFL1, BTG2, JAG2, NOTCH1, SEMA3B, CDH1, FGFBP1, FEZ1, TMEM79, IRF6, FXYD3, TM7SF3, LAMC2, CKMT1A, MAP3K9, MST1R, AP1M2, MICALL1,
FAT2, DHRS3, BCAM, PARD6G, SLC7A5, ABTB3, IGSF9, KLK7, LSR, CDH3, ANXA8L1, CYP4F11, HOOK1, RASSF6, PPIF, SDC1, FERMT1, SLC7A8, PSTPIP2, MDFI, ADIRF, CNKSR1, PLEKHG3, KIAA1217, BAIAP2L1,
CASP14, LAMA3, ARHGAP25, SH3BP1, SACK1A, PLEKHA6, CKMT1B, TFAP2C, S100A2, PTAFR, RTKN, NGFR, KRT15, AK4, CNTN1, EPHA1, COL17A1, SDCBP2, ALS2CL, LLGL2, SOX15, P3H2, MARVELD3, CA12, KIAA0040,
MTSS1, SPINT2, TPD52L1, CRYBG2, PATJ, FOS, PYGL, TP63, CORO1A, SCNN1A, FDXR, ANXA3, DSC2, TINAGL1, NDRG1, SLC6A11, S100A14, PRSS8, SMOC1, CCND2, SH2D3A, CLCA2, EHF, EPN3, FBXO2,
MYH16, CGN, SACK1B, NIPAL1, HEPHL1, ST6GALNAC2, PCDH1, NIBAN1, ARHGEF16, KREMEN1, BDKRB2, KLK5, SAA1, GJB2, PPP1R14C, MAPK13, ZBED2, DSCAM, SACK1F, PLD5, LAMB3, CDKN1A, CTSV, GJB4, RNASE7,
AREG, ESRP1, ADAM8, ADGRG1, PERP, PAK6, SPINT1, ARHGAP8, CYP27B1, LRAT, DAPP1, XDH, KLC3, PTHLH, SLC3A2, BICDL1, ANO1, CDC50B, ARTN, HAS3, TSPAN1, EPPK1, MAP7, ADGRA3, ITGA6,
LRATD2, SPRR1B, HES2, TNFRSF10B, ESRP2, GPRC5A, RAB38, KRT6B, ST14, TRIM22, ABCA12, DSP, KRT16, INPP5D, NBEAL2, TNS4, ENTPD2, CSTA, DDR1, RPS6KA1, CCDC120, ITGA2, PNLIPRP3, PRXL2A, CBLC,
EPCAM, DMKN, TMEM40, CREG1, SLC2A9, CDK18, RAB25, SFRP1, KRT5, MREG, ABLIM1, TACSTD2, ELMO3, MISP, EPS8L1, LAD1, ANXA8, TNFRSF10A, DEPP1, CALML3, MBP, ITGB4, FST, GSDMA, MPZL2,
ARHGEF5, MAL2, F11R, KAZN, TRIM29, KLK10, GPR87, CELSR2, KRT8, ARFGEF3, C1orf116, IL1A, PLEKHG1, SYK, FGFR2, CDH4, KRT6A, SPATA18, IL1B, WNT7A, EPS8L2, TGFA, PROM2, PTPRF, CDC42BPG,
BCL7A, MOB3B, PRRG4, FHOD3, GJB3, UPP1, HOMER2, PRKCH, SERPINB2, EPAS1, DSG3, ZNF385A, ALDH1A3, CLMN, HBEGF, ADGRF4, ANO9, CDS1, WWC1, PKP3, SFN, KRT18, RIMS3, ARHGEF3, DTX4

Down-regulated or lower (250):
ABCA3, ABCA6, ABCC3, ABHD2, ABI3BP, ACKR1, ACSL1, ADAM12, ADAMTS15, ADGRA2, ALDH3B1, AMIGO2, ANKH, ANXA6, APCDD1L, ARHGEF40, ARRDC2, ATP2B1, ATP8B1, ATP8B2, BGN, BICC1, BIN1, BPGM, C1R,
CADM3, CCBE1, CCDC80, CCN1, CCN2, CD99L2, CDH11, CDH18, CDH2, CDKN2B, CDKN2C, CEMIP, CH507-42P11.8, CHN1, CITED2, CLEC3B, CMKLR2, CNPY4, COL1A1, COL1A2, COL3A1, COL4A1, COL4A2, COL5A2, COL6A1,
COL6A3, COL8A1, CPNE7, CRACDL, CSF1, CTSB, CYBRD1, CYP1B1, CYTIP, DAPK1, DCBLD1, DDAH1, DGKI, DIXDC1, DKK3, DLC1, DOCK10, DPT, DPYD, DPYSL3, DSEL, EML1, ENOX1, F2R, FAM114A1,
FAM167A, FAM180A, FAP, FAT4, FAXDC2, FBLN1, FBLN5, FBN1, FBXO32, FERMT2, FGFR1, FHL1, FN1, FOXC2, FSTL1, FTH1, FZD2, FZD7, GADD45B, GALNT10, GDF5, GLIS1, GPNMB, GRB10, GREM1,
HHAT, HHIP, HMOX1, HRH1, HS3ST3A1, HS3ST3B1, HSPA5, HTR1D, HTRA1, IFI44L, IGF2, IGF2BP3, IGFBP3, IGFBP4, IGFBP7, IL1R1, IRS2, ITGA10, JADE1, KANK2, KANK4, KCNB1, KCNIP3, KCNJ15, KCNJ6,
KCNMA1, KDELR3, LAMC1, LIX1L, LMO7, LOX, LRIG1, LRP1, LTBP1, MAGED1, MAGED2, MAN1A1, MAP1A, MAP1B, MARCKS, MEGF6, MEIS3, MEX3B, MGLL, MLPH, MMP19, MMP2, MN1, MXD4, MYPN,
NALCN, NAV2, NEBL, NEGR1, NEXN, NID1, NNMT, NPC2, NR2F1, NREP, NRP1, NTM, NTN4, OLFML2A, OLFML3, P3H1, P4HA3, PAK3, PCDH9, PCDHGB4, PDGFC, PDGFRB, PID1, PIK3R1, PKIB,
PLA2R1, PLPP3, PLXDC2, PMP22, POSTN, PPM1H, PPP1R3C, PRKCA, PRR16, PRRX1, PRSS23, PRUNE2, PTGER2, PTX3, PXDC1, PXDN, PXK, RASA3, REPS2, RGL1, RGS4, RNF24, ROR1, ROS1, RPS6KA2,
S1PR3, SEC24D, SEMA5A, SEPTIN6, SERPINE2, SERPINF1, SERTAD4, SH3RF3, SHISA9, SHISAL1, SHROOM2, SLC17A5, SLC26A2, SLCO2A1, SLIT2, SLIT3, SNED1, SPARC, SPOCK1, STAT2, STC2, SUSD2, SV2A, SYT11, SYT7,
TAGLN, TBC1D19, TGM2, THBS1, THY1, TIMP2, TIPE3, TMSB4X, TMTC1, TNS1, TNS2, TNS3, TP53I11, TRAF5, TRAM2, TSC22D3, TWIST1, VCAN, VEGFC, VIM, VSTM2L, WNT5B, ZCCHC24, ZEB1, ZEB2

Study: GSE109326
